Organism: Homo sapiens
Source: Enrichr library LINCS L1000 Chem Pert
Set type: genes differentially expressed after treatment with a drug or compound
Resource: https://clue.io/

Up-regulated or higher (40):
- ABAT (4-aminobutyrate aminotransferase)
- ABCA1 (ATP binding cassette subfamily A member 1)
- AMZ2 (archaelysin family metallopeptidase 2)
- ASNS (asparagine synthetase (glutamine-hydrolyzing))
- BCL6 (BCL6 transcription repressor)
- CCL4 (C-C motif chemokine ligand 4)
- CD9 (CD9 molecule)
- CDKN1A (cyclin dependent kinase inhibitor 1A)
- CFB (complement factor B)
- CHAC1 (ChaC glutathione specific gamma-glutamylcyclotransferase 1)
- CXCL9 (C-X-C motif chemokine ligand 9)
- DDB2 (damage specific DNA binding protein 2)
- DLK1 (delta like non-canonical Notch ligand 1)
- EFNA1 (ephrin A1)
- EPAS1 (endothelial PAS domain protein 1)
- FBN2 (fibrillin 2)
- FGFR2 (fibroblast growth factor receptor 2)
- GPC1 (glypican 1)
- GZMA (granzyme A)
- GZMB (granzyme B)
- HSD17B6 (hydroxysteroid 17-beta dehydrogenase 6)
- IDO1 (indoleamine 2,3-dioxygenase 1)
- IGHM (immunoglobulin heavy constant mu)
- IGKV4-1 (immunoglobulin kappa variable 4-1)
- IGLJ3 (immunoglobulin lambda joining 3)
- LAMP3 (lysosome associated membrane protein 3)
- NEBL (nebulette)
- NFATC3 (nuclear factor of activated T cells 3)
- PCK2 (phosphoenolpyruvate carboxykinase 2, mitochondrial)
- PDE4DIP (phosphodiesterase 4D interacting protein)
- PSAT1 (phosphoserine aminotransferase 1)
- RNF167 (ring finger protein 167)
- SCNN1A (sodium channel epithelial 1 subunit alpha)
- SLC7A11 (solute carrier family 7 member 11)
- STAT1 (signal transducer and activator of transcription 1)
- STOM (stomatin)
- TAP1 (transporter 1, ATP binding cassette subfamily B member)
- TDO2 (tryptophan 2,3-dioxygenase)
- TRIM22 (tripartite motif containing 22)
- WARS1 (tryptophanyl-tRNA synthetase 1)

Down-regulated or lower (51):
- DPYSL3 (dihydropyrimidinase like 3)
- BNIP3 (BCL2 interacting protein 3)
- FABP7 (fatty acid binding protein 7)
- CHSY1 (chondroitin sulfate synthase 1)
- EMP3 (epithelial membrane protein 3 (MAM blood group))
- CXCL8 (C-X-C motif chemokine ligand 8)
- CD200 (CD200 molecule)
- MYC (MYC proto-oncogene, bHLH transcription factor)
- ANK2 (ankyrin 2)
- DUSP5 (dual specificity phosphatase 5)
- F2RL1 (F2R like trypsin receptor 1)
- LGR5 (leucine rich repeat containing G protein-coupled receptor 5)
- EMP1 (epithelial membrane protein 1)
- TNC (tenascin C)
- CCND1 (cyclin D1)
- SFRP1 (secreted frizzled related protein 1)
- OAT (ornithine aminotransferase)
- HMGCS1 (3-hydroxy-3-methylglutaryl-CoA synthase 1)
- MAP7 (microtubule associated protein 7)
- NREP (neuronal regeneration related protein)
- LDLR (low density lipoprotein receptor)
- GAS7 (growth arrest specific 7)
- RRS1 (regulator of ribosome synthesis 1)
- FZD7 (frizzled class receptor 7)
- AKAP12 (A-kinase anchoring protein 12)
- FOSL1 (FOS like 1, AP-1 transcription factor subunit)
- GEM (GTP binding protein overexpressed in skeletal muscle)
- PI3 (peptidase inhibitor 3)
- HEBP2 (heme binding protein 2)
- CD24 (CD24 molecule)
- CHST15 (carbohydrate sulfotransferase 15)
- ABL1 (ABL proto-oncogene 1, non-receptor tyrosine kinase)
- TGFBI (transforming growth factor beta induced)
- PHLDA2 (pleckstrin homology like domain family A member 2)
- GNAS (GNAS complex locus)
- GLRX (glutaredoxin)
- COL14A1 (collagen type XIV alpha 1 chain)
- UAP1 (UDP-N-acetylglucosamine pyrophosphorylase 1)
- KRT6B (keratin 6B)
- TGFBR2 (transforming growth factor beta receptor 2)
- TM4SF1 (transmembrane 4 L six family member 1)
- STC1 (stanniocalcin 1)
- ZFP36L2 (ZFP36 like 2 zinc finger CCCH-type)
- INSIG1 (insulin induced gene 1)
- ELK3 (ETS transcription factor ELK3)
- SFRP4 (secreted frizzled related protein 4)
- DLC1 (DLC1 Rho GTPase activating protein)
- IER3 (immediate early response 3)
- PLAT (plasminogen activator, tissue type)
- MAP1B (microtubule associated protein 1B)
- VCAN (versican)

Gene list: LJP005 HA1E 24H-dovitinib-1.11
